Organism: Homo sapiens
Source: Enrichr library LINCS L1000 Chem Pert
Set type: genes differentially expressed after treatment with a drug or compound
Resource: https://clue.io/

Up-regulated or higher (56):
HOXB7, HPGD, SRGN, NR2F1, PTTG1, IFI44L, RGS2, NIBAN1, MAOB, NFIL3, CEACAM1, ERAP2, AURKA, YKT6, MATN2, SCGB1D2, TSPAN13, HOPX, CYBA, DCN, CTH, TSC22D3, TENT5A, GABRP, HBB,
NDC80, FBLN1, AFF1, TBC1D9B, RRAGD, GYPC, AOC1, USP18, FABP7, HMG20B, KDM3A, GALC, IGF2BP3, ELOVL2, TMSB15A, HBD, GDF15, LMO2, TPSAB1, NUSAP1, HMMR, TXNIP, PROM1, IGF1, MAN1A1,
PRAME, TPSB2, HSD17B11, CCNF, CSRP2, JADE2

Down-regulated or lower (48):
MMP12, SCG5, TLR4, CHST15, INHBA, CCNE2, MICAL2, INHBB, AMIGO2, CXCL2, ADIRF, CXCL6, UGDH, TF, FOSL1, LAMC2, SDC4, KRT8, CTSZ, MMP3, MAP2K3, ST14, ARL4C, ICAM1, ETS1,
PXDC1, COL9A3, CXCL1, ITGB7, DUSP14, IGHM, SPP1, RBP4, MMP9, SULF1, CXCL8, YWHAE, MAFB, PTGS2, G0S2, THBS1, DHCR24, CRIP1, FN1, CCND1, JUN, HAS2, ITGAV

Gene list: LJP006 HME1 3H-AZD-7762-0.37
